# GSE116810 2 V 0 SELINEXOR HUMAN

Organism: Homo sapiens
Source: Enrichr library RummaGEO DrugPerturbations 2025
Set type: genes differentially expressed after treatment with a drug or compound
Resource: https://rummageo.com/

Up-regulated or higher (1147):
AASDHPPT, ABAT, ABCA1, ABCA3, ABCA6, ABCA7, ABCA9, ABCE1, ACO1, ACTR1A, ACVR2B, ACY3, ADAM19, ADGRD1, ADGRG5, ADPRHL1, AFAP1, AFF3, AGPS, AHCY, AICDA, AIF1, AIMP2, AK3, AKT1,
ALDH2, ALKBH8, AMOTL1, ANKLE1, ANKRD13B, ANKS6, APCDD1, APEH, APOB, APP, ARFIP2, ARGLU1, ARHGAP35, ARHGAP45, ARHGAP9, ARHGEF1, ARHGEF12, ARHGEF3, ARHGEF40, ARID2, ARID3B, ARIH2, ARL3, ARL5B, ARL6IP1,
ARL8B, ARPC4-TTLL3, ARPP21, ARRB2, ASPNAT, ATAD2, ATM, ATP10A, ATP1A3, ATP5F1C, ATP5MC3, ATP6V0D1, ATP6V0E2, ATP6V1B2, ATP6V1E1, ATP6V1G1, ATXN1, ATXN7L3B, B3GAT1, B4GALT6, BACH2, BAG1, BAG2, BAG5, BAG6,
BATF, BAZ1B, BBOX1, BBS7, BCAR1, BCOR, BEND4, BEX3, BHLHE41, BICD2, BICDL1, BID, BIRC2, BIVM, BMAL1, BMERB1, BMP3, BMP7, BRD7, BRD8, BRD9, BRWD3, BTBD3, BTG2, BUB3,
BYSL, BZW2, C10orf71, C12orf42, C1orf115, C21orf58, C4orf46, C6orf89, C8orf76, C9orf72, CAAP1, CAB39L, CADM1, CAMK1D, CARD11, CBL, CCAR2, CCDC167, CCDC51, CCDC82, CCDC88C, CCNA2, CCNB1, CCNJ, CCR1,
CCSAP, CCT3, CCT4, CCT7, CD24, CD86, CDC123, CDC25A, CDC34, CDC42BPB, CDC45, CDCA7, CDCA7L, CDH22, CDHR3, CDK11B, CDK16, CDK4, CDK5RAP1, CDK8, CDK9, CDKN2A, CDKN2AIP, CDR2L, CDT1,
CECR2, CELF1, CEP126, CEP57, CEP97, CFAP68, CFDP1, CGGBP1, CHD1L, CHD3, CHD4, CHKA, CHPF, CINP, CKAP2, CKS1B, CLASP1, CLASP2, CLCN4, CLDN23, CLEC16A, CLMB, CLSTN3, CLUH, CMTR1,
CNN2, CNN3, CNOT10, CNOT7, CNPY3, CNTNAP4, COMMD3, COMMD3-BMI1, COMMD9, COQ9, CPNE5, CPSF4, CPVL, CPXM1, CRACD, CREG1, CRIM1, CRK, CRYZ, CSRNP1, CSRP2, CSTF2T, CT55, CTAG1A, CTAG2,
CTCFL, CTNNAL1, CTNNB1, CTSZ, CUL5, CWF19L2, CXCR5, CXXC1, CYRIA, CYTIP, DARS2, DBN1, DBNDD1, DCAF1, DCAF15, DCBLD2, DCTN2, DCTN4, DCUN1D2, DCUN1D5, DDB1, DDB2, DDX10, DDX23, DDX39B,
DDX41, DDX56, DENND5A, DFFB, DHTKD1, DHX9, DIABLO, DIAPH1, DIAPH3, DIP2C, DIRAS1, DIS3, DLAT, DLEU7, DMD, DMXL2, DNAAF5, DNAJA1, DNMT1, DNMT3A, DOCK1, DOT1L, DPEP3, DPYSL3, DQX1,
DTL, DTX1, DTX3, DUSP5, DUSP7, DXO, DYNC1I2, DYNC2I1, DYNLT1, E2F1, EBF3, EBI3, ECSIT, EDC4, EEF1A2, EEF2, EGLN2, EHD1, EHD4, EID1, EIF1AX, EIF1B, EIF2B2, EIF2B4, EIF2S3,
EIF4A1, ELF2, ELOVL2, EML1, EML4, ENDOD1, ENKD1, ENPP4, EPB41, EPHB2, EPM2AIP1, ERAP2, ERBB4, ERCC6L2, ERI2, ESD, ESYT2, ETF1, EVL, EXD3, EXO1, EXOC3, EYA4, F8A2, F8A3,
FAM107B, FAM174B, FAM177B, FAM76B, FAM78B, FAM81A, FAN1, FANCC, FANCD2, FARSA, FASTKD1, FASTKD4, FBLN2, FBXO11, FDFT1, FDX1, FDXACB1, FEN1, FERRY3, FES, FGD2, FGF9, FGR, FIS1, FMNL2,
FMNL3, FNDC3A, FOXC1, FOXM1, FOXRED1, FSD1, FTH1, FUT8, FZD1, FZD7, GANC, GAS1, GATB, GATM, GCDH, GCNT1, GCSAM, GDA, GDI2, GDNF, GGA2, GIGYF1, GIMAP8, GINS2, GJD3,
GLI1, GLO1, GLOD4, GLT8D1, GLYATL2, GNB2, GNG11, GNL3, GNPAT, GOLGA7B, GOT2, GPANK1, GPD1L, GPHN, GPM6A, GPX4, GRIN2B, GRK5, GSK3B, GTF2F1, GTF3A, GTF3C5, GTPBP4, GTSF1, H1-0,
H1-2, H2AC6, H2BC11, H2BC12, H2BC15, H2BC21, H2BC4, H3C7, H4C15, HACD1, HADH, HADHA, HADHB, HAPSTR1, HAT1, HCLS1, HDAC2, HDAC7, HELLS, HIGD2A, HIP1, HIRIP3, HIVEP3, HLA-DRB4, HMGB1,
HMX2, HNRNPA2B1, HNRNPA3, HNRNPF, HOXA10, HOXA13, HOXA4, HOXA9, HOXC11, HOXC13, HRH3, HSBP1, HSPA14, HTRA2, HUNK, HYCC1, IARS1, ICAM1, ID2, IDH3B, IDI1, IFI16, IFNLR1, IGF2BP1, IGF2BP3,
IGLL5, IGSF9B, IKZF1, IL32, ILF2, ILF3, IMPDH2, INF2, INPP5D, INPP5J, INSYN2A, INTS6, IPO9, IQGAP2, IRAG2, IRF2BPL, IRF8, ISL2, ITFG2, ITGA4, ITGA6, ITPRIPL2, JADE1, JADE3, JAG1,
JAM2, JAML, JMY, KANK1, KANSL1, KANSL2, KBTBD11, KBTBD3, KCNK10, KCTD15, KDM3A, KHSRP, KIAA1143, KIAA1217, KIF15, KIF21B, KIF26B, KIF4A, KIF5A, KIFAP3, KIN, KLF12, KLHDC3, KLHL29, LAMA2,
LAPTM4B, LARP4, LARP4B, LARS2, LATS2, LDB2, LDB3, LGR4, LIX1, LMBR1L, LONP1, LONRF1, LRIF1, LRP3, LRP6, LRPPRC, LRRC38, LRSAM1, LSP1, LYRM4, LZTS1, MACC1, MAGEB2, MAGED4, MAGI1,
MAGI3, MAN1A1, MAPKAPK3, MARCHF7, MARCKSL1, MARS1, MAST4, MATK, MBOAT2, MBTD1, MCCC1, MCL1, MCM10, MCM3, MCM4, MCM6, MCM7, MCRIP1, MCRS1, MCTP1, MED28, MED4, MED6, MEF2C, MEIS2,
METAP1D, METTL1, MFHAS1, MIB1, MICU2, MID1IP1, MIPEP, MKNK2, MKRN3, MLH1, MLLT3, MMP12, MMP15, MMS19, MNX1, MORF4L2, MOSPD3, MPDU1, MPEG1, MPP2, MPV17L2, MPZ, MRFAP1, MRPL11, MRPL37,
MRPL38, MRPL49, MRPS25, MRPS27, MRRF, MSANTD4, MSH2, MSI2, MSL3, MSX1, MTA2, MTAP, MTARC2, MTBP, MTCH1, MTMR2, MTMR6, MTSS1, MTSS2, MUS81, MUSK, MVB12B, MX1, MYCBP2, MYF6,
MYH10, MYO1E, MYRF, MZT1, NAA40, NAB2, NAE1, NANOS3, NAV1, NBEA, NBPF1, NCAPD2, NCAPG2, NCBP1, NCKAP5L, NCOR2, NDRG3, NDUFB9, NDUFS1, NEDD4L, NEIL3, NEK3, NEK4, NELFCD, NFATC1,
NFATC4, NFKBIE, NFX1, NFYA, NIPSNAP3A, NIPSNAP3B, NISCH, NKAIN1, NKAPD1, NKTR, NKX2-5, NLRP2, NLRP6, NMT2, NOC2L, NOL4, NOL8, NOP56, NPAT, NPPA, NR6A1, NRARP, NREP, NSD2, NSUN6,
NT5C2, NTF3, NTPCR, NUDT11, NUDT15, NUDT5, NUP133, NUP188, NUP58, NUP88, NUP93, NXN, NXPE3, NXT2, OARD1, OGDH, OGT, OLFML2A, OPTN, OR2B6, OSBPL10, OSBPL11, OSBPL8, OSR2, OTUB1,
OTUD4, OXGR1, OXNAD1, PAFAH1B3, PAIP2B, PANK1, PAPSS1, PARD6A, PAWR, PAX5, PBRM1, PBX3, PCDH9, PCDHGA10, PCDHGC3, PCM1, PCNA, PCYT1B, PCYT2, PDAP1, PDCD4, PDE4A, PDE9A, PDHA1, PDLIM1,
PDPK1, PDPN, PDZD2, PEG10, PELI2, PELP1, PEX26, PFKM, PFKP, PHB2, PHF10, PHF23, PHGDH, PHKB, PHLPP1, PI4KA, PIAS3, PIGU, PIK3C2B, PIK3R5, PIMREG, PINLYP, PITPNC1, PITPNM1, PITRM1,
PITX1, PKIG, PKP4, PLAA, PLCB1, PLCB2, PLCL2, PLEKHA1, PLEKHG1, PLEKHG2, PLEKHJ1, PLK1, PLK4, PLRG1, PNMA2, PNMA8A, PNN, PNPLA8, POC1A, POLA1, POLA2, POLE3, POLK, POLR1D, POLR2E,
POLRMT, PORCN, POU2F2, POU3F3, POU4F1, PPAN-P2RY11, PPFIBP2, PPIA, PPIF, PPIG, PPIL1, PPM1E, PPP1R12B, PPP1R16B, PPP1R9A, PPP2R1B, PPP3CB, PPP4R2, PPP4R3A, PRAG1, PRAME, PRDX3, PRDX5, PREX1, PRICKLE1,
PRIM1, PRKCB, PRKCQ, PRKX, PROX1, PRPF18, PRPF38B, PRPF4, PRPF8, PRSS21, PRTG, PSIP1, PSMB7, PSMD13, PSMD6, PTCD3, PTCH1, PTGR3, PTH2R, PTK7, PTPN18, PTPN6, PTPN7, PTPRB, PTPRQ,
PUDP, PUS7, PYGM, QARS1, QPRT, QRSL1, RAB30, RAB33B, RABEPK, RABGAP1, RACGAP1, RAD21, RAD23B, RAD51AP1, RADX, RALA, RANBP1, RANBP3, RASL10B, RASL11B, RASSF3, RASSF4, RASSF6, RB1, RBBP4,
RBBP7, RBM17, RBM20, RBM26, RBM39, RBM5, RC3H2, RCBTB1, RCOR1, RCOR2, RCSD1, RDX, REC8, REEP2, RFC2, RFC3, RFTN1, RGL2, RGMB, RGS16, RGS6, RHOBTB2, RHOQ, RHOXF2B, RIMBP2,
RIMKLA, RIPK4, RMI2, RNASE7, RNASEH1, RNASEH2A, RNASEH2B, RNF20, RNF8, RNGTT, ROBO2, RPIA, RPL21, RPL29, RPL7L1, RPL9, RPP25, RPS15A, RPS3A, RPS4X, RPS6KB2, RPUSD3, RRP36, RRP9, RSBN1L,
RSU1, RTEL1, RTKN2, RTP5, RUBCNL, RYBP, S1PR2, SACK1D, SAE1, SALL2, SAMD1, SAMSN1, SASH3, SATB1, SATB2, SCAF11, SCAMP5, SCD, SCML2, SCN2A, SCN4A, SDC4, SDHD, SDK2, SEC23A,
SECISBP2, SEL1L3, SELENOW, SENP1, SENP3, SEPHS1, SEPSECS, SEPTIN11, SEPTIN6, SERPINB9, SERPINH1, SESN3, SETD2, SETD5, SETDB1, SETDB2, SF3B2, SFMBT2, SGPP1, SH2D2A, SH3BP2, SH3BP5, SH3GL1, SHISA3, SHROOM2,
SIDT1, SIGLEC7, SIGLEC9, SIK2, SIPA1, SIPA1L2, SIRPA, SKA3, SLC25A1, SLC25A11, SLC25A12, SLC25A21, SLC25A4, SLC27A2, SLC38A1, SLC38A2, SLC44A5, SLC68A1, SLC6A17, SLC7A3, SLCO4C1, SLF2, SLIT2, SLMAP, SMARCA5,
SMARCC1, SMARCD1, SMG1, SMG6, SMOX, SMPD3, SMYD3, SMYD5, SNRPN, SNTG2, SNX12, SNX30, SOAT1, SOCS2, SOCS6, SOX11, SOX12, SP3, SP4, SPDYC, SPG11, SPINDOC, SPRR2E, SPTLC1, SQLE,
SQOR, SREK1, SRF, SRSF5, SSB, SSRP1, SSX5, ST6GALNAC6, STAC3, STARD9, STAT6, STK32C, STMN1, STMN3, STRBP, STX7, SUCLA2, SUGCT, SUGT1, SUV39H2, SWAP70, SYK, TAC4, TACC3, TADA3,
TAF2, TAF9B, TASOR2, TBC1D22B, TBCC, TBCK, TBX15, TCAF1, TCEAL9, TCL1A, TEAD2, TEDC2, TENM4, TEX10, TFAP2A, TFEB, TFG, TGFBR1, THEM4, THYN1, TIAM1, TIMCC, TIMM8B, TIPE1, TJAP1,
TKT, TLE4, TLK1, TLX2, TMEM100, TMEM123, TMEM131L, TMEM170B, TMEM178B, TMEM255B, TMEM259, TMEM63C, TMEM65, TMEM98, TMOD2, TMPRSS3, TNFRSF1A, TNXB, TOMM34, TOMM40, TOX2, TP53BP1, TP53I3, TP53INP2, TP63,
TPM2, TPRG1, TRAF3IP3, TRAK1, TRAP1, TRAPPC2L, TREML2, TRERF1, TRIB1, TRIB2, TRIM44, TRIP10, TRMU, TROAP, TRRAP, TSC1, TSC22D1, TSFM, TSKS, TSR1, TSTD2, TTF2, TTL, TUB, TUBA1A,
TUBA4A, TUBA8, TUBB3, TUBB4A, TUBGCP2, UBE2C, UBP1, UBR7, UGT8, UHRF1, UMODL1, UPF2, UQCRC1, USP19, USP28, USP39, USP4, USP6NL, USPL1, UST, UTP23, VAC14, VASH1, VASH2, VAV2,
VILL, VPS35, VPS36, VPS37A, VPS37C, WASHC5, WDFY1, WDFY2, WDHD1, WDR18, WDR73, WDR76, WDR77, WEE1, WIPI2, WNT5A, WSCD2, XAB2, XPO4, XPO5, XPO7, XPOT, XRCC1, XRN2, XYLT1,
YBX3, ZBTB32, ZC3H12B, ZC3H12D, ZC3HC1, ZCCHC3, ZDHHC2, ZDHHC20, ZDHHC8, ZFAND3, ZFC3H1, ZFHX3, ZHX1, ZHX2, ZMIZ1, ZMYM2, ZMYND19, ZMYND8, ZNF10, ZNF106, ZNF107, ZNF141, ZNF22, ZNF232, ZNF253,
ZNF260, ZNF287, ZNF318, ZNF347, ZNF398, ZNF415, ZNF439, ZNF512, ZNF555, ZNF562, ZNF589, ZNF608, ZNF660, ZNF681, ZNF704, ZNF730, ZNF823, ZNF85, ZSCAN23, ZSWIM6, ZW10, ZYX

Down-regulated or lower (1555):
S1PR1, ALKBH3, ADARB1, SIRT2, HMGB3, LAMC1, TBC1D12, EFR3A, S100A4, NUB1, ATF5, ISOC2, CD99L2, RUBCN, IFIH1, RAC2, SFXN2, ADCY7, RUVBL2, UBE2L3, ALDH1L2, NF2, CD82, MAGT1, GSR,
RIPK2, NOTCH2, SUN2, APOBEC3H, ZNF761, SORT1, RAPGEF5, STT3A, BTN3A1, CLN6, ATP11C, IFIT3, CARD8, SSR3, KXD1, LRIG3, SEMA4B, SLC61A1, HAUS7, JOSD1, DTX4, TRAM1, TERF1, SDCBP, UBR5,
FAM53B, PCDHB11, LNPEP, NEXN, PIP4P2, AKAP7, HLA-C, ASB1, TBL1XR1, ZBED4, XRN1, LACTB2, NUP50, CMC4, RPL39L, ATG101, CLPTM1, TMBIM1, ICE2, FABP5, TMEM50A, SLC8B1, MTF2, NDC1, STMP1,
TRAK2, C12orf57, UHMK1, ARHGAP5, KDM5D, ZNF550, DENND6B, CTPS1, MLXIPL, SSR2, PPP1R15A, TRAPPC9, SLC43A3, PITPNB, MECP2, CLIC1, ZNF783, ELP3, ADI1, CD74, POLR3K, SLC7A7, AEBP2, UBC, RAB11FIP1,
FKBP8, RPL18, LIMS1, TIMP2, CYTH1, DNAJB11, SCAMP2, ERI3, PLD6, ADD2, SASS6, PEX2, CEP85, TUBB6, ADCY9, EXOC2, GFI1, TECR, CDC20, ERC2, CYFIP1, DDX17, SLC12A2, VIRMA, RAP1B,
WNT16, NKIRAS2, TRMT112, TRAPPC10, KLF10, MYH9, SCARB1, IFNAR1, LMF2, HCFC1R1, SIL1, DST, ANKRD52, SLC39A6, CHSY1, KIF13B, SDF2L1, SOAT1, RPL28, ATP10D, PSMD8, NOD2, DPYD, EXOSC4, TMEM185A,
TAFAZZIN, PLEKHO1, NR1H2, UCP2, RTP4, ABHD2, MAN2A1, IKZF2, SLC25A39, PSMD3, AP3S1, SCARB2, ZNF623, BRCC3, TCEA1, HSPA1B, LRP10, ADAM28, MSL2, CHORDC1, WDR45B, P2RY8, MAK16, HLA-DRA, PPP3CA,
NAA60, DOCK2, MAP1B, CUX2, GOLM2, PIGY, CEBPG, GBE1, GGA1, TMED3, PIR, DNM1L, APOBEC3G, PIK3CB, PIK3CG, DHX8, PLA2G2D, RNF121, ETV6, RAVER2, MLEC, LYSMD3, RNF170, IMPDH1, TXLNA,
SND1, LPGAT1, SINHCAF, TPD52, RPS2, CCDC141, ANTKMT, RPL18A, GTF2H2, MAP1S, GCC1, CAMK2D, ERBIN, FAM50A, PSMB2, ERAP1, ZNF706, PLPP5, POLR2M, RNF130, KDELR1, TAF12, DDTL, POLD3, WWP1,
DCAF13, KREMEN1, HLA-E, M6PR, INTS14, AGPAT2, SUPT6H, BLVRA, PPFIA1, SEC31A, TAPBP, EIF2B3, ATP8A1, CNRIP1, VCL, LARP1, CMPK1, MYO5A, HGSNAT, ASCC2, ALDOC, CHST11, IFI30, MCOLN2, ORMDL2,
KCNJ12, LYPLA1, MYO18A, ST14, IREB2, WIPF2, ZYG11B, KDM7A, ZNF460, EPDR1, ZDHHC18, CD9, P4HB, SLFN13, MALT1, UNC13D, REPS1, DNTTIP2, DNASE2, ATP2A2, RPL4, HSF5, MBNL3, MAPK1, GGH,
RAB11A, NF1, IDH3A, JCHAIN, BSPRY, PABIR2, LRRCC1, ZNF583, SLFN12, NDFIP1, ATP11B, TP53BP2, MSN, CD38, CD63, FUT4, IDH2, RTN3, EXTL3, CASC3, NMRAL1, HOOK3, ACADM, DBR1, ZNF70,
AKR1A1, BIRC3, SLC39A8, SLC2A1, GHITM, SSR4, EMC7, MYEF2, ATP6V1C1, ZNF480, FAM78A, TCF7L2, DNPEP, CKAP4, MBNL1, DNAJB1, SLC9A7, VMP1, ZNF134, PRMT1, BRF1, TAGLN2, TMPO, WNK2, CAMKK2,
SYCP2, MACO1, PFDN5, RNF13, LGALS3BP, CDC42SE2, ULK3, BTG1, EIF3E, PPP6R2, TNPO3, NDUFC2, TRAM2, GLYR1, SKIL, AFF2, MBD4, ZNF611, ZNF532, NCAPH2, RBIS, ZNF740, MYO9A, LTA, SYNRG,
ICE1, AKAP8, SYNGR2, CDK6, CABIN1, KCTD17, ZNF530, BTBD1, LAMP2, FLNB, LDHD, RNF185, CFH, SKAP1, ANKRD44, KRTCAP2, ALG1, NFATC2, SNRNP25, SP140L, ELAPOR1, IMMP2L, TSPO, NCKAP1L, TUBB,
CD59, AAAS, DIS3L, TOM1, ENY2, UBA2, GRAP2, VRK3, PRDX1, BCL6, NUCB1, CDK14, VPREB3, GOLT1B, COA4, SLC4A2, HDGFL3, TBC1D3I, TFCP2, CSK, LRRC8D, ZFY, GTF2E2, VAV3, TRABD,
BET1, ZC3HAV1, TMED2, LINS1, UBE2M, DNASE1L1, FBLN1, CNOT9, C2CD3, SLC52A2, OSGIN2, TBC1D22A, IRF5, CLEC1B, SUMO2, UCHL1, HSPBP1, ATP5ME, TMEM192, ZNF551, TRIM21, TMEM216, RHEB, MEF2A, TMED5,
PECAM1, PPP1R10, TMEM106B, PMAIP1, LAPTM5, TMEM135, RUSF1, NUDT7, FYTTD1, DOCK7, PCMTD1, NUP153, ZNF800, PA2G4, MOGAT3, LGALS1, CPNE3, AP2S1, ZNHIT6, CDIP1, CRTAP, MTPN, MYL6, UBA52, ZNF776,
S100Z, DUSP22, FCRL3, NDUFA13, CAPNS1, HINT1, PYURF, SSR1, MFSD1, MCUR1, SUPT5H, NCBP2, PLAAT4, PDXP, FAF1, KICS2, CD1D, HMGXB4, C14orf132, LTK, ARHGEF6, ADNP2, EIF1, GALNT2, DIPK1A,
NUDT14, SUSD6, MBNL2, CYREN, ARL4C, HOMER2, WARS1, SLC10A3, VPS54, SLC35B1, BCL2L11, IL16, GNPDA1, PARVB, PIGN, KCNJ18, CD81, ICOSLG, BMP2K, UQCRFS1, SPECC1L, CRYBG1, RAP2A, DYRK2, ADGRA2,
DKC1, SLC16A1, GYG1, KIAA0930, MORC2, BLVRB, LDHB, SOCS4, GRN, LAIR1, CAND1, DGAT2, HSP90B1, AGK, MAP7D3, UTY, HM13, NBR1, TRANK1, RHBDD3, GAS7, AIFM2, EBAG9, CCDC191, RRAS2,
ATP6V0E1, SIAH2, UBE2Q2, SAR1B, CELSR3, MRPL34, NUGGC, SLC41A2, ZBED1, KRCC1, IGFBP4, ZIK1, PEMT, ALG5, VIM, MTFR1, GPAA1, TP53INP1, FAM3C, FBXL4, IGFBP2, CANX, AGGF1, ELL2, MTA1,
TPRG1L, ORAI2, LTO1, MORF4L1, INTS8, DPP8, HEY2, TMEM63A, THAP1, SEC11A, USP9Y, TAF6, NPTX1, HSD17B11, RAB8B, FAM53C, NDUFB7, KYNU, HHAT, STK17B, NIPAL3, EZR, PPME1, COL19A1, TMEM97,
PATZ1, SCAMP4, SEC14L3, DNAJC14, AHNAK, XBP1, SNX20, CD48, PMP22, SLC35D1, HMOX1, ZFAND1, SGK3, PEA15, SLC24A1, RAB6A, PARK7, SFTPA2, PAIP2, PIGS, PRMT2IP, CSNK1A1, GNAZ, PPT1, STIM2,
PKM, PACSIN2, HLA-DQB2, FUCA2, DECR1, HIVEP1, CABLES1, REPS2, DNMBP, RPN2, ETS1, LYN, RPN1, SH3GLB2, MESD, NRDC, FANCI, RPL5, NPLOC4, ETFA, KIF21A, RNF19A, LTAP1, FMR1, EMC10,
FCHSD2, B4GALT2, ZNF132, MMADHC, CASP7, EPS15, ZNF773, REEP5, EBNA1BP2, TXNIP, BTN3A2, IGLL1, SEC61A1, LUZP1, UBE2S, SLPI, SAMD9, CSRP1, CDC50A, DRG2, RNF135, ATG4C, GRK3, ARAP2, SAMM50,
VBP1, CCDC85C, ANXA7, PER2, IFNGR2, RNF11, ANKRD33B, SP100, LRRC8B, LPXN, ELAC2, MTO1, ARHGEF37, MDM2, MTERF3, PHGDH, PCBP2, SRPRB, RCAN2, LAMTOR1, PRNP, STARD3, SLC33A1, DNAJC15, FARP1,
TM9SF2, TMEM87B, BTBD7, SLC7A1, DIO3, ANKIB1, MCM3AP, SRPRA, TMBIM4, ERGIC3, NPTN, EEF2KMT, SNRPD3, TMEM64, SARAF, MAST2, RPL3, PARP12, OXR1, TRIM35, EMD, SERP1, YIPF5, COPS6, PSAT1,
PIK3CA, MAGOHB, ISG20, UBL4A, NFE2L3, USP13, CTNNA1, UBE2G2, MED17, HS6ST1, MAN2B1, UTP6, CA2, CREB5, DDOST, MMGT1, ACAP2, ATP5PD, ATP13A2, MAP3K13, ABCC4, SPINT2, ACSL5, DAZAP2, MGST2,
CD53, VAMP7, TXNDC5, GNPNAT1, HMGN4, TAPT1, CLEC2D, CPT2, HIF1A, FAR2, DOCK10, EEF1D, TRPM2, SIGLEC10, SLFN11, TMEM161A, FAM20B, LRIG1, BKGD, TRIM22, MOV10, DDAH2, TMEM126A, ANKRD13C, ZNF24,
BPNT2, DAND5, YWHAZ, B2M, DEPDC5, BMPR2, ATP2C1, HLA-F, TOMM22, EIF3D, RPL6, MICB, GTSE1, ANXA6, ANAPC15, EFHD2, CDPF1, PSMB9, RUNX3, PDIA3, PPM1H, VPS13B, DNAJA3, RPL30, AATF,
NADK2, ABCF2, TMX4, GRINA, PTPN13, GAPDH, LEPROT, CUX1, PHF6, UFC1, EFCAB14, PLPP6, BUB1, TFDP2, CCDC25, THOC5, ZNF3, PABPC4, ZCCHC14, MIURF, NIN, ATP13A1, NOSIP, TMEM214, EIF4B,
POLR2K, S100A10, PRRC1, PLEKHB1, SELENOT, LMAN2, KLF11, GRAMD4, POMGNT2, CYLD, ARFGEF1, L1CAM, FAM234A, DPY19L3, TXNL1, MPRIP, PRKCSH, CDC25B, BTBD2, FOXJ3, HDX, JAK1, DUSP18, SMAP2, UBAC2,
SCAMP3, SFT2D1, KLHL8, EFTUD2, RMDN1, E2F2, AAGAB, ADSS2, EXOC6, RNPEP, UQCRH, DR1, PKHD1L1, NFKB1, CD99, SLC38A5, MAP3K2, PLEKHF2, ZNF280D, RASGRP3, SMAD1, CMIP, ABHD3, VPS4B, MIXL1,
COA7, CHMP2A, LRP8, BIN1, EWSR1, HTATSF1, GM2A, ERVK3-1, SUZ12, AP1B1, AP3B1, PYDC1, E2F5, PTPN22, GSTP1, COASY, SLC1A4, TTLL12, SEC63, ZFAND2A, RPS9, PPP1R12C, TSC22D4, SLC7A11, IPO5,
KIAA0040, NDST1, TMED9, ARPP19, BCAP31, FBXO7, MTMR10, IKBKG, DCTN6, RPL37A, DHCR24, TMEM205, NAV2, PRR5, CTSH, LEPROTL1, EPCAM, NECTIN1, AZIN1, SLC25A32, TRIM59, PPARA, CHI3L2, PTEN, TACC1,
TMUB1, KDM2A, LILRA4, PLXNA3, SELENON, SPOPL, LRRC41, WASF2, PSENEN, BDKRB2, GSTO1, ZFAT, GALNT10, ZNF766, LEF1, DCUN1D1, RASA2, COX6C, ELK4, PIM3, RPS16, ALG8, KDM4A, MAF1, CCDC47,
TMEM59, TCF19, RELT, ATF7, PRC1, BAG3, CS, SMIM7, COX5A, CBX7, CD22, CCDC117, NCOA2, TVP23B, HLA-A, PHC3, TNFRSF17, EIF4EBP2, CAPZA2, MRPL23, UBE2W, LSM14A, DDRGK1, RPS26, PCBD2,
TAB1, BRI3BP, RIDA, NFE2L1, RHBDD2, RPL13A, ARMC5, CEMIP, AK4, COX6B1, LMAN1, JKAMP, ZNF275, ATF7IP2, GPM6B, CXCR4, NDUFA5, U2AF2, PPIB, GNPTAB, AARS1, AP2M1, RIOK2, HIPK2, BLOC1S1,
NOTCH2NLB, AAMDC, SSH2, PIGK, PPP6R1, FAM3A, IMPA1, SORL1, BLTP3A, ZNF749, HSH2D, WDR7, TMEM14C, ARIH1, TMEM9B, NME4, DAPP1, RPS8, RABGGTB, ZZZ3, TEX2, PGM1, KLHL14, SLC66A3, TESPA1,
G6PC3, NLN, PAG1, ADPGK, PLEK, FGGY, AGPAT3, PIGW, CPM, COMT, LDLRAD4, SELENOS, STK24, NEU3, RNF138, ECH1, HSPA13, FCGRT, RIMS3, SMC1B, IFI44, IGF2R, RCN1, CGAS, ELMO1,
TMEM52, RPL35A, ECHDC2, SYNE3, APOL2, BCL2, USO1, CD84, PSMA4, COXFA4L2, SLC39A7, REEP3, MGRN1, COPG1, TMC6, EVC2, SRSF8, MS4A1, RRAS, MRPL37, DENND1B, PROC, FBXW11, SLC25A24, UQCRB,
RHOF, TLR6, TBCB, FTL, ZNF703, RPL8, TRIO, DDX60L, SLC26A2, ADM2, DPY19L4, STK26, ELOVL1, TMCO1, ZKSCAN1, ATXN10, GSTM1, RHOBTB3, CTBS, APOBEC3F, AGAP3, BICRAL, ALDH3B1, ALG6, BTBD6,
YES1, TRIM4, PKN1, SLC39A4, PRDX4, DAD1, WDR41, JMJD8, PSME3, KDSR, KANK2, MRPS35, MYO1E, CHCHD3, CD52, MTHFD2, CSNK1G1, HBEGF, RPS5, FEM1B, GSTT1, HLA-B, CBX6, ATXN7L1, THAP12,
TNFAIP8, TIMM50, SEC11C, DHRS7, RBCK1, PARP14, MXD4, EIF3K, FGD4, USF2, GDI1, NIPA1, BHLHA15, EIF4ENIF1, SLC7A5, PTBP1, CBX5, SMARCB1, SEC14L2, COPE, PLIN4, TMEM109, C8orf88, NDUFAF6, COX7A2,
PLXNB2, PELI1, DNAJC3, ZNF76, HIPK3, GFM1, SLC7A8, ACOT2, PSMB3, NCAPG, MTMR3, TAOK1, GRSF1, CRLF3, KIF20B, ANXA2, SPRING1, YWHAH, PTPRF, RNF212, GCLM, VCPIP1, MAPK13, FBL, NUDT19,
NUDCD1, GPAT4, TMEM35B, DHCR7, ALG12, BRD1, GCA, DNAJC6, PIK3R3, RABGAP1L, F8A1, VPS35L, RANBP2, MYADM, AKAP13, RTCA, RRAGC, ZMPSTE24, ARHGDIB, PRR14L, CRELD2, UGGT1, RREB1, ATP6V0B, TMX2,
KSR1, GMPPA, NFYC, ATP1A4, STAP1, ERP29, PRKAG2, GFPT1, TENT2, ARRDC3, ACER3, ZNF549, TMEM70, MOB1B, LASP1, PSME1, GK5, IPO13, CTSO, MVP, LHFPL2, HCK, MAPK14, SLC30A7, VDAC3,
CCDC187, RNF111, SLC35E1, P2RY10, STIL, CERK, METAP1, LTN1, OTUD6B, TNFAIP3, FNBP1, SERINC3, DENND4A, EPRS1, MBTPS1, PON2, ZNF609, TM9SF3, ELL, SIPA1L3, SQSTM1, SDC1, SNAPC1, HYOU1, LRRC59,
RORA, CCNQ, PIKFYVE, LILRB4, ZNF146, TUG1, USP33, ZFYVE9, TXNDC12, PKP2, GPC6, CLIC4, BCR, HAGH, LDHC, NADSYN1, SLC35B4, NSUN2, ERGIC1, SGPL1, IDH3G, DHRSX, POMGNT1, ZBTB10, ZNF324B,
SPACDR, NUFIP2, RNF169, ALKBH2, ZDBF2, METTL26, YARS1, MED29, TM7SF3, GUCD1, RPS27L, TMEM263, TRIM14, RNASEH1, MAP2K3, ADORA2A, CYB5R3, ZNF587B, LPP, ATE1, CHRAC1, FBXL17, RBM47, CNOT1, TMED10,
TBC1D2B, LSM12, TLNRD1, PLPPR3, ABCD1, TXNRD1, KCNQ1, RPL27, PACS2, RAB5C, SEL1L, NRAS, SLC15A4, IQGAP1, DOP1B, KAT6A, SCGB1D1, RPS11, CHIC1, PAQR7, OAS2, CLNS1A, MGST1, CCDC134, STBD1,
RETREG3, EMP3, LPIN1, TRIM47, YIF1B, ACD, FZD6, ICMT, TMEM208, CALU, ZNF304, PCGF5, RIBC2, EMC2, ABHD15, IMPACT, HLA-DPA1, MYLK, ZNF512B, NAAA, LAMTOR4, PANX1, EFL1, COPS5, HLA-DRB3,
BAHCC1, COPZ1, TAPBPL, RHPN2, VPS13C, LIN9, GPBP1L1, FBXW4, WDR86, RNF14, MRPL48, OCIAD1, BTBD10, ZNF548, ABHD16A, YTHDF3, RCAN3, ARF5, ODF2L, GANAB, LRRC8C, NDUFS5, AMMECR1, INTS9, SRFBP1,
CFLAR, DCAF7, UBN1, FLOT2, BST2, BUD23, GOLIM4, AFF1, CD5, ZNF787, TRIB3, ARMC1, IFI35, SPRYD3, GARRE1, PPM1F, FCRLB, TOP1MT, FURIN, SF3A1, TRIM28, CREB3L2, HSD17B12, ADD3, AHDC1,
LGALS9, GMFG, TMEM86B, DEPDC7, UBB, MRE11, PLP2, CXXC4, EXTL2, AUP1, ADGRE5, TSPAN3, DENND11, ACVR1B, ANKRD46, NUP205, ALG10B, TMCC3, RNF44, ATP5MC2, ATRAID, BNIP2, MARCHF6, EPN1, SPATA20,
TP53, TMEM168, PLAC8, DEPDC1, SACK1G, ALG3, NFKB2, PDE7A, RASSF2, PSMB8, POT1, PLEKHA2, PSMD11, ASAP1, SP140, SAMD9L, SLC5A3, MNDA, RASSF3, ELFN2, NUP62, STAU2, CTSS, SACK1H, APOBEC3B,
ARTN, OSTC, BTN3A3, ZBTB38, KLHL6, ACTL8, NAXE, MFNG, APOBEC3C, TMEM140, TAOK3, MEI1, C2CD5, CALR, SELENOF, ZIM3, FADD, PTDSS1, CHPF2, PLEC, MTDH, RAB36, RRS1, RPS4Y1, GIPC1,
SH3BP4, PRG2, TTC7A, CCND1, NUCB2, MBOAT7, ZNRF3, CERS2, PSME2, SURF4, ZNF34, HACD3, GOSR1, ADAM10, MRPL30, MEPCE, CCT2, RFK, MTX3, SKIC8, SEC62, RPS20, COPB2, MCCC2, LITAF,
BCL2L1, STK10, CCR7, UBE2L6, PRR13, ATP6AP1, ATF4, EIF1AY, HIKESHI, AMFR, CAP1, DDX39A, PDIA4, PKN2, GPR155, AGL, SIRAL2, NIPSNAP1, DOCK9, SEM1, HMOX2, CAMK4, NAA10, IL2RG, ACTN4,
CIB1, EIF3L, SEC24D, AP2B1, PDIA6, PACS1, FUNDC2, MCTP2, MAT2B, PACSIN1, SMARCAL1, HNRNPA1, TENT4A, ZNF267, IRF4, ARAP1, CYBB, PES1, CNPY2, SMIM19, COLGALT1, IFIT5, RPL7, DCAKD, KATNAL2,
IRAK1, PUF60, RRM2B, RPLP1, UQCR10, TMEM14B, ZNF518A, ABRACL, STAT1, CCDC50, STK38, TMLHE, BCAT1, KCNQ5, ATP1B3, HPS3, ESYT1, RPS19BP1, FPGT, PLEKHB2, SNX18, GPR132, APOL3, ELOC, ARFGAP3,
ARHGAP24, TOP2A, RTL6, PSMC4, RABL2B

Study: GSE116810
